# SA-1922257

Organism: Homo sapiens
Source: Enrichr library LINCS L1000 Chem Pert Consensus Sigs
Set type: genes differentially expressed after treatment with a drug or compound
Resource: https://maayanlab.cloud/sigcom-lincs/#/Download

Up-regulated or higher (246):
COL4A5 FXYD5 MMD SPATS2 SPA17 TXNIP ADD3 AKR1C1 PRKCB UAP1 S100A9 BAD RPS4Y1 RPL39L SCAND1 ID1 GPX3 WASHC3 S100P SAMHD1 MRPL22 GNG11 ALDH3A1 ZBTB20 HOXB2
KDM5D AUTS2 FKBP14 MRPS35 RTN3 UCHL1 TACSTD2 PMM2 FHL1 APLP1 NSG2 CXADR AP2B1 SPINK1 PPP1R3C NRGN AK5 LAMC1 GOLT1B DNAJC7 LYPD1 G0S2 SPX PRDX4 TXNDC15
PFDN5 RCBTB2 ZNF217 KRT19 STXBP2 ENPP4 PDZK1IP1 LCN2 TOB1 CHMP6 STT3A TRIM38 MBP MME DPYSL2 IGFBP6 ALDH1A1 DKK1 PPOX REXO2 SERPINI1 PIP LYZ CHST15 IFT25
ASRGL1 SMAD1 F13A1 CASP8 VNN1 FRMD4B MLF1 ANXA4 ZNF652 FN1 LPAR1 CHMP4A PSAT1 SYT1 ANXA1 THYN1 TYRP1 FRAT2 AGBL5 BET1 TCEA1 EPHX1 ZSCAN18 FEZ2 GOLGA7
CSTA MDK C5AR1 PTGIS CD36 SLC39A4 FAR2 CRIP1 AKR1C3 CYB561 EEF1E1 AGR2 GSTM3 FGFR3 PCDH9 ARF3 GUCY1A1 IFT27 CTSK ALOX5 TCEAL9 DACH1 UROD PECR TSPYL5
ADGRG2 TCN1 RRS1 YPEL1 GPC3 FCN1 TMEM70 CFD ITGAM TNNT1 COG5 NKAPD1 NUSAP1 IFT52 PELI1 GCHFR ZNF586 FST MUC5AC ACTA1 SH3TC1 NQO2 CAP2 IFI6 SSX2IP
FKBP1B DNALI1 AASDHPPT EMX2 GCA AKR1C2 KIAA0753 FNTA NCOA2 CYBA HSPA6 NME5 MYL6B SDC2 TNFAIP6 POLR2L FCGRT PRKACB LYPLA1 TIMM8B IL1RN DAPK1 RNASE1 EIF5A FKBP11
PJA1 MB NDN GJA1 LY96 DPT TNFSF13 HPRT1 THY1 SLIT3 PLBD1 EIF1AY LGALS1 DLK1 SLC48A1 MGMT SPON2 ZNF467 S100A8 THEMIS2 LAGE3 CAMP DDX3Y CLINT1 COLEC12
CLDN10 ADH5 CHAC1 ZFP36L2 B9D1 ADO ZNF232 GASK1B ATP5MG GNAS LTF RIPK4 QPCT DNAL4 SOX9 LSP1 GPC4 RCN1 PSMB8 CPVL PPP1R1A G3BP1 SNAP25 NSL1 CCND2
ADSL GTPBP8 SLPI SELENOP KCTD12 TRAM1 PAPSS1 MYRF HBD ANXA6 LMO2 CLGN PLXNC1 ZNF423 MAL CD52 EVI2A MGAM CKAP4 USP9Y MRPL15

Down-regulated or lower (244):
CD55, AMIGO2, RGS13, AXIN1, DHRS2, TM7SF2, CDKN2A, ADAM19, ARL4A, COL6A3, STAR, SUSD6, NPIPA1, RELB, SMC1A, ERG28, ATP6V1D, CLPX, AVL9, HEPH, SLC19A2, MET, KCNN4, S100A2, UBA1,
LSS, ALCAM, DDX21, TMEM158, HLA-DMA, USP12, CCN3, MGLL, STC1, MTMR4, PARM1, VSNL1, MAB21L2, DUSP5, CNTNAP2, CANT1, KRT17, SMPDL3A, PER1, SEC14L1, FASN, SOX4, C7, CTSL, TKTL1,
ITGA5, HS3ST3A1, KPNB1, MACF1, AOC3, OXA1L, INSR, SORD, MT1HL1, EIF4G1, VEGFA, LPXN, MYH11, TACC1, EPS8, BGN, TAOK3, TMEM255A, MYLK, NFE2L2, GNAI1, IGFBP5, RGS16, DST, CCN2,
ADAMDEC1, POSTN, KRT16, EGR1, ADGRF5, CA4, CDH1, MLXIP, DNAJA3, MS4A1, JMJD6, FXYD3, CCN1, MT1E, AIM2, ASCL1, RBPMS, CLASRP, CHI3L1, F3, SYNJ2, TFRC, CD38, KCTD9, AKAP9,
CXCL9, PPARG, RAD21, KCNN2, MSMO1, DEFB4A, SLC1A3, ENAH, BAALC, LUM, ACTN4, FBXO21, MBOAT7, FCRL2, FSD1, CRYBG1, CAV1, SMS, SLC39A6, ABCG1, COL4A2, KDR, SLC6A14, THBD, ACLY,
NT5E, TENT5A, MAMLD1, ST3GAL1, CEACAM7, EZR, GSPT1, UST, PLS3, OPN3, PLA2G7, IRS1, INSIG1, LIPG, DHCR24, EBI3, SCARB1, MCOLN1, KIF14, SLC25A1, MT1M, FOXD1, DIO1, FOSL1, STK17A,
HSD17B6, EPHA3, FBP1, TNC, TACC2, ETS2, MS4A12, SFRP1, ABCG2, PPFIA1, PODXL, RUNX3, RGS1, FDFT1, SPIB, SFTPB, CYP1A1, MT1F, RMND1, GRAMD2B, NSDHL, DHCR7, HMGCR, HMGCS1, NAV2,
ABCA8, LSM5, GDPD3, TIMP3, SPRED2, RFTN1, TFF3, PAPSS2, ELMO1, NMB, AKAP12, PHLDA2, ACD, PFKP, IL2RG, INHBA, CCR7, CCL19, LPCAT1, CXCL13, CD44, SCD, RASA4, GNG12, RUBCNL,
HERPUD1, WBP2, ALDOC, CYP51A1, MTUS1, TCF7L1, FDPS, TRIM37, ELOVL5, NFASC, GEM, CAPN1, GFPT2, PHLDA1, LDLR, HDGFL3, IKBKE, SCUBE2, PFN2, CYP1A2, AQP8, MUC1, XYLT1, MT1H, SQLE,
SLC27A2, CAV2, SERPING1, MT1G, IDI1, ADAT1, SC5D, DDAH1, TBX2, PILRB, ACSL3, RND3, ATP2A3, EREG, MAPKAPK2, TFPI, ITPRID2, MT2A, MT1X
